BRD-K96522482
Homo sapiens, Harmonizome dataset LINCS L1000 CMAP Chemical Perturbation Consensus Signatures

Set type: small molecule perturbation
Association: gene-small molecule associations by differential expression of gene following small molecule perturbation
Measurement: gene expression by L1000 assay

Increased expression (49):
RPS4Y1, HSPA8, RAB11FIP2, MIS18BP1, SLC35B1, SSTR2, CALHM2, BMERB1, PAK1, SUMO4, FBXO11, SLC44A1, ACAA2, SPR, CCT4, LINC00652, DSE, CD101, ZMYM5, ARHGAP24, LRRN2, DCX, SMURF2, CALB1, TCP10L,
TANC2, MEGF9, SLC13A3, IFNA8, ZNF124, FOXN2, PTPRO, TOPBP1, SKIL, GINS2, NME1, IRX5, GSE1, PCDHA9, PSMB2, SLC22A8, CDH8, CD47, PLCB3, PLCXD1, LAMP5, GPR153, PCDHGA10, GCNT4

Decreased expression (29):
LYN, MYH1, MRPS16, PLS1, ELOVL5, ADGRG6, KIF20A, BCO1, CHSY1, TPD52, MYBPC2, SLC52A1, TMPRSS15, XIC, BEAN1, ABLIM1, CTRB2, FGFR2, TNFAIP8, GFI1B, QPCT, TMEM51, RRP12, MPZL2, KLK13,
COL21A1, CPT2, UBIAD1, OR2B2
